BRD-K70792160_Akt inhibitor X_A549_6.0_h_24.0_um
Homo sapiens, Harmonizome dataset LINCS L1000 CMAP Signatures of Differentially Expressed Genes for Small Molecules

Set type: small molecule perturbation
Association: gene-small molecule associations by differential expression of gene following small molecule perturbation
Measurement: gene expression by L1000 assay

Increased expression (21):
- 1060P11.3
- ATP6V1C1 (ATPase H+ transporting V1 subunit C1)
- BZW2 (basic leucine zipper and W2 domains 2)
- C6orf62 (chromosome 6 open reading frame 62)
- CD55 (CD55 molecule (Cromer blood group))
- CYP1B1 (cytochrome P450 family 1 subfamily B member 1)
- DDIT4 (DNA damage inducible transcript 4)
- DENND1B (DENN domain containing 1B)
- EPS8 (EGFR pathway substrate 8, signaling adaptor)
- FZD6 (frizzled class receptor 6)
- GNPDA1 (glucosamine-6-phosphate deaminase 1)
- HLA-DQA1 (major histocompatibility complex, class II, DQ alpha 1)
- HMOX1 (heme oxygenase 1)
- IDH1 (isocitrate dehydrogenase (NADP(+)) 1)
- INSIG1 (insulin induced gene 1)
- LRRC15 (leucine rich repeat containing 15)
- MN1 (MN1 proto-oncogene, transcriptional regulator)
- PSMF1 (proteasome inhibitor subunit 1)
- RAP1GAP (RAP1 GTPase activating protein)
- SCD (stearoyl-CoA desaturase)
- VAT1 (vesicle amine transport 1)

Decreased expression (30):
CCL2, CFB, CHGB, CHI3L2, COL6A1, COL6A2, CRABP1, CXCL1, CXCL13, CXCL2, CXCL5, CXCL8, DDX3Y, FRZB, GABRE, LCN2, MMP9, MT1F, NFKBIA, OLFM4, PDZK1IP1, PEG3, PLAGL1, PRKACB, PTGDS,
RAI2, RARRES1, RELB, SFRP1, TNFAIP2
